ERK5-IN-2_J82
Homo sapiens, Harmonizome dataset Tahoe Therapeutics Tahoe 100M Perturbation Atlas

ERK5-IN-2 perturbation in J82 cell line (Tahoe Therapeutics)

Set type: drug perturbation
Association: gene-drug perturbation associations by differential expression of gene following drug perturbation
Measurement: gene expression by RNA-seq

Increased expression (100):
FTH1, TRIO, HSP90AA1, NAV2, EEF2, ANXA1, NFATC2, GBE1, EGFR, HIVEP2, FLNA, PPP1R15A, MYH9, IGFBP3, FAM107B, SMAD3, MLF1, RUNX1, ANXA2, ANKRD33B, RPL21, ABTB2, NEDD4L, ADM, NDRG1,
LDHA, EZR, BHLHE40, ARRDC3, KRT18, PTPRJ, MBNL2, SPOCK1, COL4A2, UACA, TPM3, KRT8, VEGFA, SHB, EEF1A1, MICAL2, HSPA8, ITGA3, DTNA, HUWE1, LAMC1, TNFAIP3, L1CAM, TLE4, FOSB,
CRIM1, HSP90AB1, MYOF, EIF4H, BSG, CRY1, NRXN3, RFX3, ANKRD28, NCOR2, COL5A1, UBA6, RPL29, SYNE2, IGF2BP2, RAPGEF2, APP, ATXN1, EIF4G1, ZNF841, MACF1, EPB41L2, FNDC3B, MYL6, LHFPL6,
LHFPL2, FAM13A, SIK3, PCBP2, ANO6, ESYT2, MSN, MED15, HMGCS1, HELZ, SEPTIN9, HSPH1, GPRC5A, MYO10, SLC7A5, MYBL2, DSPP, RPL13A, AFF1, ZMIZ1, CTBP2, DIAPH1, CADM1, EEF1G, YBX3

Decreased expression (100):
HLA-B, HSPA5, FN1, NALF1, GAPDH, AHNAK, EXT1, FTL, SERPINE1, HSP90B1, UBC, NAMPT, MARCKS, ENO1, CANX, ARFGEF2, HLA-A, DEK, UGCG, KPNB1, PTMA, PHLDB2, ABI3BP, BZW1, VIM,
PLOD2, GNB1, DCBLD2, B2M, PLIN2, PDIA3, TXNRD1, PHACTR1, IFI6, F3, SENP5, CD44, IL6ST, SMURF2, TMSB10, YWHAB, CAVIN1, MT1X, ZBTB20, PABPC1, RAD21, AKAP12, SEC61A1, POSTN, RPL35A,
ARL6IP1, GNAS, HNRNPK, SLC25A36, LMAN1, N4BP2L2, TPM4, CSE1L, CALU, STAU1, RAI14, LOC112694756, ASPH, S100A6, RBM25, RABGEF1, SRGAP1, P4HB, CTNNA1, KHDRBS1, MTDH, NUCKS1, LOX, WSB1, GLIS3,
SNX14, HLA-E, RPS27A, RTN4, IER3, ZCCHC7, B4GALT5, SQSTM1, TOP2A, CLIC4, ZFR, MARCHF6, ZMYND8, RPS24, HNRNPA2B1, NUFIP2, ZXDC, RRBP1, SWAP70, ASXL1, BCL2L1, RABGAP1, TUBB, RALY, WDR45B
